Gene set: BD-12-CM09_0.01uM
Species: Homo sapiens
Database: Harmonizome dataset NIBR DRUG-seq U2OS MoA Box Gene Expression Profiles
Description: Dose=0.01uM, 3-[({4-[4-({[1-(2-Chlorophenyl)ethoxy]carbonyl}amino)-3-methyl-1,2-oxazol-5-yl]phenyl}methyl)sulfanyl]propanoic acid, Lysophospholipid edg2 (LPA1) Receptor Antagonists;LPAR1 antagonist;Lysophospholipid edg7 (LPA3) Receptor Antagonists;LPAR3 antagonist targeting LPAR1, LPAR3 (Novartis, 10367662)
Link: https://pubchem.ncbi.nlm.nih.gov/compound/10367662
Set type: drug perturbation
Association: gene-drug perturbation associations by differential expression of gene following drug perturbation
Measurement: gene expression by RNA-seq

Increased expression (12):
RPS5, NONO, YBX1, JPT1, IFI27L2, PDXK, SF3B6, PPDPF, MYL2, FAM50A, RPS15, CCT7

Decreased expression (5):
DLG5, RPS23, COPS7A, AQR, ZWILCH
